Set: KM-04501
Species: Homo sapiens
Database: Enrichr library LINCS L1000 Chem Pert Consensus Sigs
Set type: genes differentially expressed after treatment with a drug or compound
Resource: https://maayanlab.cloud/sigcom-lincs/#/Download

Up-regulated or higher (246):
AASDHPPT ACOT7 ACP5 ACTA2 ADA2 ADD3 ADO AGL AKAP11 ALOX5 ANKRD1 ANKRD49 AOPEP AP1S1 AREG ARRB2 ASPA ATAD2 ATP10B AURKB AUTS2 BACE1 BGN BPIFA1 CA12
CALB1 CALM3 CCL18 CCNA2 CCNE1 CCR2 CD22 CD52 CDA CEACAM5 CEACAM6 CEMIP CHD7 CHEK1 CHI3L1 CHIT1 CHN1 CLCA2 CLDN7 CLEC10A CLEC11A COL15A1 COMP CPA3 CPB1
CRABP2 CSTA CTSC CTSZ CXCL13 CYP1B1 DAB2 DACH1 DCN DKK1 DLAT DLD DLG1 DLST DMTF1 DNM1 DSCC1 DUSP7 EFEMP1 EFHD1 EGFL6 EGR2 EIF4G1 ELAVL1 EMC6
ENPP2 EPB41L4B ESRP1 EVI2A F13A1 F3 FAH FANCI FAP FBP1 FBXO21 FCER1A FCGR2B FCHO1 FERMT1 FEZ1 FGFBP1 FSD1 G0S2 GAB2 GALNT3 GALNT6 GATAD2A GATM GCA
GLUL GNAS GPSM2 GREM1 GRK5 GSTM1 GSTM2 GZMB HBEGF HK3 HMGB3 HOXC6 IDH2 IFITM1 IGFBP2 IGFBP5 IL13RA2 IL1RN IL27RA INHBA IRAK3 ITGA4 ITGAM KCTD12 KLK10
KRT13 KRT19 LAMP3 LMCD1 LMNB1 LPL LRRC32 MAGEA12 MAGEA3 MAGEA6 MAP7 MCM10 MEIS1 MFF MGAM MICAL2 MME MMP10 MMP12 MMP3 MNDA MOCS3 MPO MRC2 MRPL16
MXRA5 MYBL1 MYH10 MYRF NAT1 NCAPH NCBP2 NCF2 NDUFA10 NEBL NFKBIA NHERF1 NR2F6 NRP1 NSDHL ODC1 P2RY2 PAFAH1B1 PAICS PAX5 PAXIP1 PCOLCE PDE4A PDE8A PIK3CD
PITX1 PLAGL2 PLAUR PRDX2 PSMD5 PSRC1 PTBP3 PTGER4 PTGES PTHLH PTPN7 PTPRE RAD51 RARA RCN2 REG1A RETREG1 RGS3 RGS4 RHOBTB1 RHOBTB3 RNF167 RRS1 RUNX1 S100A12
S100A14 S100A8 S100A9 S100P SASH3 SDC1 SERPINA1 SH3YL1 SHB SIRPA SLC27A3 SLC31A2 SLC5A6 SLC7A7 SMC6 SNAI2 SORL1 SPRR3 SSX2IP SULF1 TACSTD2 TCIM TCN1 THBS1 THBS2
THEMIS2 TIMELESS TIMM9 TMPRSS4 TOP2A TPM4 TREM1 TTPAL TWSG1 UBE3C UCP2 VCAN VPS72 WASF1 WIPF1 WT1 ZBED2 ZEB2 ZFP36L2 ZNF185 ZNF365

Down-regulated or lower (243):
AK4 ABCG2 FABP5 ITIH2 ITGA10 NUDT11 RBPMS APOA2 CREBL2 MCUB SERPIND1 FN1 MSX1 COPS7A CXCL5 CLU CTH CSRP1 DDIT4 ITGA7 IL6R GNG12 SLC25A13 ECI2 SWAP70
HEY1 FABP7 CLIC1 ARG1 SORBS2 BEX3 AMT AKAP7 EFNB2 HMG20B DHDDS IER2 SUSD5 TOX3 MT1F NT5E RBM47 EPHA4 HERPUD1 SCGB1D2 ZBTB38 SCGB2A1 APOB FADS2 MT1HL1
PEG3 SEMA6A TCTA TAOK1 BPHL GABRP MAGT1 TFPI COCH PROM1 NPIPB3 SYNM DMD SQSTM1 KLHL21 CCDC28A IGFBP1 MYLIP MPPED2 CAP2 BCHE ITM2A COL4A2 PTCH1 ATP2B4
CP GRB7 NEU1 ABCC4 TSPAN7 FGF13 PIR APOM TXNIP LDOC1 MFHAS1 EPHX1 RRAGC TAOK3 CPM REEP1 COBL FBXW12 ZBTB20 MYRIP NPY1R SH3BGRL TBC1D9B IGF2BP3 DLK1
KYNU DEGS1 MT1H ZIC1 PACSIN2 TMT1A NID2 TIMP4 UGDH RORA CACNA1A RBM3 BASP1 CSGALNACT1 MT1G GRAMD1C ANXA5 VAV3 P4HB ANG SLC1A1 SELENOW DAPK1 SASH1 NVL
GPC4 QPCT SCG2 SAT1 TMED3 KRT81 PBLD MT1X AMDHD2 SCGB2A2 IL17RB MATN2 MT1M HLF KANK1 RABGAP1L TM4SF1 PDE1A DNAJA3 SFRP1 ID4 TSPAN13 FCGBP SRPX LPP
LGALS3 PWP1 IFI44L AGTR1 STEAP1 GLDC JCHAIN ZNF160 MAFF MSN DPYSL3 STK17A PERP ACTG2 GAL NR3C2 MANSC1 ZNF148 EPS8 UCHL1 TPD52 E2F2 RAI14 KDM5D SLC26A2
MET CST6 APOD TP53BP2 IGSF1 MYBPC1 MICALL1 PMEL BCL2L13 IDO1 STOM RAI2 ENO1 SORBS1 AMBP DNAJB1 SLC75A1 SLC4A4 ZNF721 UFD1 ADGRG6 DIO2 DES NOTCH2NLA KCNN2
ATP2B1 ZBTB10 FAM162A VPS28 IFI6 KLHL23 PIPOX ANKRD10 AMIGO2 RRAS2 COLEC12 PLOD2 RPS4Y1 KCNMB1 ARL6IP1 PDLIM5 WDR1 CDH1 ATP8B1 KIF5C ENPP1 AHSG AHNAK FUCA1 FOXF1
NANOG ATP6V1D TUBB2B DEPP1 SERPINA3 AFP GLA TYRP1 MT1E SPRED2 NAP1L2 EIF1AY HSPB8 TNFSF10 STAG2 AHR PLOD1 AKR7A2
